Organism: Homo sapiens
Source: Enrichr library Gene Perturbations from GEO
Set type: genes differentially expressed after knockdown, knockout, mutation or overexpression of the named gene
Resource: http://www.ncbi.nlm.nih.gov/geo/

Up-regulated or higher (319):
ADAM20P1, ADAMTS3, ADCY10P1, ADGRF1, AGTPBP1, AGTR2, AKAP11, AKAP5, ANGPTL1, ANKRD12, ANKRD26, AOPEP, APOH, ARAP2, ARGFX, ASB8, ASCL3, ATAD5, ATAT1, AVPR1A, BCLAF3, BLK, BRD10, BRMS1L, BTBD8,
BTLA, C10orf120, C1orf141, C1orf54, C2orf66, C4orf33, CADPS2, CAPRIN2, CASP10, CBLIF, CCDC144CP, CCDC146, CCDC171, CCDC54, CCR1, CCSER1, CD180, CD274, CD300LD-AS1, CDKL3, CDON, CDRT4, CENPC, CEP112, CEP57L1,
CFAP210, CHST9, CIBAR1P2, CNTN3, CNTN5, CPEB4, CPNE4, CSPP1, CYP3A4, CYP4Z1, DEFB1, DEFB105A, DEFB125, DGCR11, DGKH, DLEU2, DLEU2L, DSCR9, DTWD1, EEA1, EFCAB10, EPB41, EPSTI1, ERVW-1, FABP1,
FAM227A, FAP, FCGR3A, FER, FLJ30679, FLJ32742, FLJ36840, FLJ45950, FTMT, GALC, GHR, GJA5, GLI3, GOLGB1, GP1BA, GPR21, GSTM2, GUSBP4, GXYLT1, GYS2, H2BW4P, HAS2, HAUS2, HSD3BP4, IFNA10,
IFNE, IQCB1, IQCF2, ITGB6, IZUMO2, JPX, KCNIP4, KHDC4, KLRA1P, KRCC1, KRTAP19-3, KRTAP19-7, LINC00052, LINC01356, LINC01559, LINC02878, LOC100128175, LOC100129033, LOC100130269, LOC100130428, LOC100130507, LOC100130876, LOC100131541, LOC100131826, LOC100131860,
LOC100132099, LOC100506990, LOC284788, LOC388022, LOC439938, LRIG2, LRRC37B, LY6G5B, MACF1, MAP1LC3B, MAP3K2, MEIOC, MEPE, MINDY2, MIR103B2, MIR15A, MIR16-2, MIR181A1, MIR181B2, MIR21, MIR215, MIR216A, MIR218-1, MIR221, MIR223,
MIR224, MIR29C, MIR34B, MIR382, MIR92A2, MOB1B, MOP-1, MS4A1, MSL3B, MYO5A, MYO6, MYO9A, MYSM1, N4BP2, NAIP, NBEAL1, NEMF, NKAIN3, NLRP7, NOL7, NRG3, NTRK3, NUDT12, OCLM, OCLN,
OMG, OR10A6, OR10W1, OR13C4, OR2D2, OR2L8, OR51A4, OR5V1, PAGE4, PARGP1, PCID2, PGM2L1, PIH1D2, POLR1HASP, POT1-AS1, POU1F1, PPP4R1L, PRO2012, PRSS40A, PSG11, RAVER2, RBAK, RCBTB2, RFX7, RMDN2,
RNA18S5, RNU4-1, RNU4ATAC, ROCK1P1, RPL21P44, SCAI, SCARNA9, SLC16A4, SLC25A51P1, SLC25A52, SLC26A9, SLC67A2, SMG1P7, SMPX, SNORA1, SNORA14A, SNORA19, SNORA20, SNORA2A, SNORA31, SNORA50A, SNORA59A, SNORA61, SNORA74A, SNORD115-1,
SNORD115-10, SNORD115-2, SNORD115-20, SNORD115-21, SNORD115-22, SNORD115-33, SNORD115-34, SNORD115-36, SNORD115-38, SNORD116-12, SNORD116-26, SNORD116-28, SNORD13P3, SNORD5, SNORD61, SNORD63, SORBS1, SPATA13, SPATA31A1, SPATA42, SPRR2B, SPTY2D1, SYNE2, TAFA1, TAS2R31,
TAS2R50, TAS2R9, TBC1D5, TBCK, TDO2, TEX9, THSD1, TLN2, TNFSF10, TPH1, TPRX1, TPT1P8, TPTE, TRDN, TRIM64B, TSPYL5, TTC21B, TTC3, TTTY10, TXK, TXNDC16, USP17L6P, UTRN, VIPR2, VPS54,
WASH5P, WNT2, ZBED8, ZBTB41, ZDBF2, ZNF14, ZNF17, ZNF2, ZNF207, ZNF208, ZNF225, ZNF235, ZNF25, ZNF260, ZNF268, ZNF280C, ZNF280D, ZNF350, ZNF37A, ZNF407, ZNF431, ZNF432, ZNF439, ZNF443, ZNF484,
ZNF518A, ZNF665, ZNF667-AS1, ZNF675, ZNF678, ZNF761, ZNF766, ZNF767P, ZNF780A, ZNF791, ZNF804B, ZNF805, ZNF823, ZNF826P, ZNF841, ZNF845, ZNF846, ZNF876P, ZNF98

Down-regulated or lower (281):
RAB42, CSF1, CLDN9, LOC728175, CFAP144, HAND1, TBC1D29P, PIGY, LOC441956, SLED1, LOC100129434, PITX2, PHOX2A, SMIM10, LOC100128840, HES2, LOC642648, GMCL2, PCDH8, NAT16, PRR21, RBMY1A1, FRG2C, KLKP1, PRECSIT,
OR52D1, TMEM229B, THOC1, CYP2D6, FCN1, KLRG2, CLEC4G, LINC01554, OR5P2, MIOX, MIR137HG, OR4B1, PSG1, FZD1, DLEU7, HABP2, MIR412, MIRLET7E, MIR197, LINC02872, TAGLN3, LGALS9, PRKG1, DPPA3P2, BCL2L12,
EFNB3, SLC30A10, OR2A2, CHRNA7, CST1, OR4D11, FOLH1, SNORD24, C16orf46, LOC79160, LINC00917, TTC24, LINC02249, AEBP1, NPAS4, NHLRC1, TIMM29, TLL2, BBS10, CD300E, TIPE3, LGALS12, HTR1A, BRINP1, KDF1,
HAP1, MIR431, OR5I1, SOX15, CEACAM3, RUNDC3A, ARB2BP, DND1, LINC02901, MYRF-AS1, LY96, KLHDC8A, CIMIP1, MIR194-2, BTNL3, MLPH, NKAIN4, NTN1, NTSR2, HSP90B3P, ZNF600, CADM2, CSRNP3, CFHR5, WASIR2,
FOXN1, CCM2L, SOFU1, CHP2, MYCNOS, MIR492, FBXL9P, LCE2C, AKAP12, CAPN12, LYSET, PRICKLE1, CAMK2A, KCNK17, BCAN, LOC442132, LOC400511, MIR134, VN1R2, BHLHA9, CCDC85B, HNRNPH2, SNORD109A, OR5B2, LOC401410,
FUT5, KRTAP5-5, KRT83, CYS1, SCUBE1, RHPN1-AS1, FBXL14, MIR326, MUC4, RHOJ, AFDN-DT, CFAP184, FLJ41170, KRT13, SLITRK3, OR52E2, LPAR5, FRMPD1, LCE3C, HAND2-AS1, TUSC3, RIPPLY1, EMG1, MIR193A, MAPT-AS1,
SLC9A5, FAM187B, TMIE, SPATA3, MIR199A2, GSTT4, CD244, MIR32, PLEKHB1, PRLH, TUBA3E, GPR151, REG3G, H2BC12, C4orf50, FBXO24, CSH2, SH2D7, RFX8, ARHGAP44, UGT2B4, ASGR1, CYP4A11, ABHD13, PRSS41,
GML, ZMYND15, ZNF676, LAIR2, SPATA31J1, SPRR2G, WNT7A, LCE1C, DEXI, DLX6, ETV7, HSD17B1, LOC100131170, RBMY2EP, SOX6, KRT31, COX14, CPSF4L, ETV2, CALCB, BRINP2, KIR2DL5B, MIR130B, LOC100130285, LYLDT1,
ZNF865, SPATA41, LOC100132319, LCN1, LOC100132005, LINC01126, PGLYRP3, PGA3, TMEM54, HLA-DPB2, HAMP, MIRLET7D, AQP7, FLJ44896, HS3ST3B1, MRPL36, MAGEL2, C1QTNF9, CTAGE10P, TMEM160, HPDL, LINC01101, SLC6A13, FLJ44838, IGHG4,
KRT17P5, ACTRT1, KRTAP5-4, GKN2, PRDM16-DT, PIGW, SSMEM1, KRT3, FMC1, FXYD1, FAM218A, TMEM190, MIR200B, LINC00304, SPANXA2-OT1, NPCDR1, ELFN2, ANGPT2, HTR1B, MIR31, STMN3, SIRPD, PROK2, MIR30C1, HGC6.3,
SLC14A2, VWC2L, CYSLTR2, TIMM8A, TEDC1, IL2RA, LIPN, S100A1, IGKC, JMJD1C-AS1, POU3F1, SLC51B, RPSAP15, MYOZ3, ZNF570, PDZD4, FBXL21P, PRSS22, HTR2A, MRPL41, VESTAR, KRTAP5-1, OR7E91P, FLJ33544, CDRT15,
POU3F2, PTPRCAP, CLEC12B, GUCA1A, LOC100506571, CALHM3

Gene set: THOC1 KD human GSE27091 sample 2872
Study: GSE27091
